Gene list: Benzo[a]pyrene
Species: Homo sapiens
Database: Harmonizome dataset DeepCoverMOA Drug Mechanisms of Action
Description: An ortho- and peri-fused polycyclic arene consisting of five fused benzene rings. (Chemical Entities of Biological Interest Ontology, CHEBI_29865)
Link: https://pubchem.ncbi.nlm.nih.gov/compound/2336
Set type: drug perturbation
Association: gene-small molecule associations by differential expression of gene following small molecule perturbation
Measurement: protein expression by mass spectrometry

High expression (99):
CYP1A1 CCDC15 ADGRF1 SOX13 PWWP3B HAS3 SFI1 STC2 HES1 HYCC2 DNAH6 ALDH1A1 CEMIP C18orf32 ZBED2 TIPE1 ADCY7 LMTK2 UBE2E2 SLC16A6 ALDH1A3 CAPN6 PLEKHA3 TULP4 SLC4A3
ENTPD7 RIOX1 MPDZ KIAA0232 GDF15 ANKS6 ALDH1A2 EFNB2 TFPT CARD8 RXRG SMARCC2 SEMA4B PARP16 TTLL5 PARPBP CIRSR VIM CEP152 BPTF SIGIRR TMEM106C ALAS1 SPIRE1 SLC38A12
CCN3 CRPPA COA5 ZC3H12C KLHDC8B PIGX DGCR2 C6orf132 AARS1 SCAPER FZR1 NPDC1 COL6A3 PLA2G12A MCOLN3 PRAG1 RBM4B PDE2A COBLL1 RASGRP2 RNF13 CALU DPH7 MEGF8 RNF130
TET2 GAB1 LRP4 SLC29A2 SMAD3 TTYH3 GPD1 PLPP6 ZNF275 SLC71A2 FBXL2 KITLG ZNF354A RGL2 COL14A1 TATDN2 ZNF483 TMEM184B WEE1 ADCK1 SULT1A1 BHLHA15 COQ7 ARHGEF10L

Low expression (100):
PLEKHH2 RPE E2F2 AHR KLK7 SH3TC2 ABCC9 SH3BP2 TRAK2 ZSWIM6 CLGN SKIL ANKRD39 KALRN PCOLCE2 ELK3 PLAAT3 ALKBH7 HHEX SLC19A2 PTPN21 DUSP5 PHLPP2 FAM185A PPP1R14B
TRMT11 FGFR1OP2 OPTN MAGEA2 XTBD1 ZNF618 LTN1 STEAP1 GATC TMUB2 TNFRSF12A FHOD3 BLOC1S4 UPF3A MEX3A TCF7L2 ZNF286B TNNI3 C2orf76 HIKESHI FBXO10 PIP4P2 ZNF354B DOHH ZNF584
ZBTB6 PLA2G6 LMOD1 PHF1 CES2 CNEP1R1 MIS12 HMGCR UBQLN1 MT1L FDFT1 COX5A UBE2D3 GLTP ADCY10 RBM18 RBM3 HDDC3 POMP SMIM12 SPC24 DPP4 ATP5PF DESI1 DDX4
COPZ1 FYRD1 ZNF480 S100A6 CDK2AP1 RNF168 WHR1 IKZF5 CDC42EP3 TMEM9 ATE1 EME1 TIMM22 MOCS1 MIF S100A5 UNC13A NDUFAF6 ECI1 IL17RA CYP51A1 KHK HSPA1L MYCBP CLASP2
